# ZNF142 SIRNA MCF7 HUMAN GSE79586 RNASEQ DOWN

Organism: Homo sapiens
Source: ChEA3 benchmark signatures
Content: genes that go down after a single transcription factor is knocked out, knocked down or overexpressed (GEO study)

Genes (243):
MTMR4, ZBED6, RACK1, TLE5, FLNA, KIF5B, NCOA3, RPS2, PKM, MTPN, IQGAP1, RPS3, CSDE1, CLSTN2, ASXL2, WNK1, MT-CO2, KMT2A, ZKSCAN1, RRM2, MT-ND5, ZNF142, NBPF14, DSP, SDHA,
YBX1, LDHA, MT-ND1, HSP90AA1, MYH9, FAM168B, PTPN11, NUP188, SRRM2, EFCAB14, RPL29, MT-ATP6, EEF1A1, ASH1L, TPI1, PEAK1, AKAP13, RAD21, NCAPD2, RPL12, MT-ND6, AZIN1, ACKR3, LRBA, PLXNA4,
EIF3C, LAMC1, SMARCC1, SOD2, NOTCH2, FAT1, BNIP3, PCYOX1, SPTLC2, HMGN2, RPN2, POLR2A, MED13, REL, SPEN, USP22, RPL23AP42, CHD3, PRRC2C, THBS1, ZNF217, SON, NBPF19, MED13L, SEC16A,
CUX1, ATRX, TOP2A, SRGAP3, SNRNP200, BIRC6, UBR5, CHD4, CYFIP1, ARFGEF3, MTRNR2L12, LARP1, HDLBP, ZMIZ1, GATA3, ACACA, RPLP0, MT-ND2, TTC3, SLC25A23, CELSR2, GLG1, TRRAP, MBTPS1, FREM2,
ALDOC, ALDOA, DDB1, HOOK1, EIF4B, PRLR, ARHGEF12, CPNE3, SPTAN1, MT-CO3, RHOBTB3, CLTC, HACD3, SLC39A6, PGAM4, SLC7A2, RPL6, ATAD2, NUMA1, PLEC, FLNB, GOLGB1, RPL13A, MAVS, ZNF609,
QSOX1, RNF213, CKAP5, MLEC, HNRNPA1, RPS11, CENPF, EEIG2, PRRC2A, KITLG, CHD8, PEBP1, RPS3A, P4HA1, RPSA, NFE2L1, ANKRD50, NSD1, ACLY, HACD2, MT-ND4, SEPTIN8, VPS13B, NONO, SYNE2,
BPTF, RPL7, MTRNR2L1, TUBA1B, EIF3E, STAG2, MTRNR2L8, SLC6A4, PTMA, CBX5, NPNT, MKI67, HERC1, TGOLN2, PRMT6, PFKL, KCTD3, BRI3BP, AIF1L, AARS1, MT-CYB, NUCKS1, RPL8, TLN1, EEF1G,
USP34, RPS15A, PGK1, WNT2B, ERBB3, HNRNPUL1, CNOT1, HUWE1, RPS23, HELZ, EEF2, PAICS, GANAB, MTCL2, CS, CHD2, PRRC2B, PRPF8, AHNAK, UBR4, TAOK1, APBB2, FAM120A, RPL7A, PABPC1,
ARHGAP35, RPL3, EIF6, SLC22A5, PREX1, RPS6KB1, ACTN4, ANKHD1, MORF4L1, BCL9L, HLTF, MT-ND4L, MT-CO1, PRR11, NOTCH3, TOP2B, RPS14, GAPDH, GFRA1, KIF20A, CASP14, GREB1, RXRA, PRKDC, DYNC1H1,
MYOF, PTPRF, HIPK1, HSPA1A, RPS4X, KDM5B, UBA1, ANKRD11, BLTP2, GTF3C1, KMT2D, SMG1, KMT2C, ENO1, DDX6, GCN1, TANC2, RPL4
